Organism: Homo sapiens
Source: DSigDB
Evidence: expression signature from Connectivity Map microarrays

Down in PC3 cells (1):
- ZMAT3 (zinc finger matrin-type 3)

Compound: gliclazide
